# BE-41-UE67_1uM

Organism: Homo sapiens
Source: Harmonizome dataset NIBR DRUG-seq U2OS MoA Box Gene Expression Profiles
Set type: drug perturbation
Association: gene-drug perturbation associations by differential expression of gene following drug perturbation
Measurement: gene expression by RNA-seq

Dose=1uM, Piericidin A, Electron transport chain inhibitor;NADH oxidase inhibitors targeting NDUFAB1, NDUFS1, NDUFV1 (Novartis, 6437838)

Increased expression (5):
- DDIT4 (DNA damage inducible transcript 4)
- LPAR6 (lysophosphatidic acid receptor 6)
- RPL35A (ribosomal protein L35a)
- NDUFB7 (NADH:ubiquinone oxidoreductase subunit B7)
- FAU (FAU ubiquitin like and ribosomal protein S30 fusion)

Decreased expression (1):
- NFKBIA (NFKB inhibitor alpha)

Link: https://pubchem.ncbi.nlm.nih.gov/compound/6437838
